Organism: Homo sapiens
Source: Enrichr library Old CMAP
Set type: genes differentially expressed after treatment with a drug or compound
Resource: http://www.broadinstitute.org/cmap/

Up-regulated or higher (100):
- BCL6 (BCL6 transcription repressor)
- CEACAM1 (CEA cell adhesion molecule 1)
- CSNK1G1 (casein kinase 1 gamma 1)
- PLEKHF1 (pleckstrin homology and FYVE domain containing 1)
- MAPK7 (mitogen-activated protein kinase 7)
- TAOK2 (TAO kinase 2)
- LOC150759
- ABCB11 (ATP binding cassette subfamily B member 11)
- BTF3P11 (basic transcription factor 3 pseudogene 11)
- MUC5AC (mucin 5AC, oligomeric mucus/gel-forming)
- BTN3A1 (butyrophilin subfamily 3 member A1)
- PSG4 (pregnancy specific beta-1-glycoprotein 4)
- RPL23AP32 (ribosomal protein L23a pseudogene 32)
- CDY1 (chromodomain Y-linked 1)
- MYL10 (myosin light chain 10)
- ARHGAP26 (Rho GTPase activating protein 26)
- HTR7 (5-hydroxytryptamine receptor 7)
- CNTLN (centlein)
- ACAP1 (ArfGAP with coiled-coil, ankyrin repeat and PH domains 1)
- HGD (homogentisate 1,2-dioxygenase)
- NECTIN1 (nectin cell adhesion molecule 1)
- ZNF484 (zinc finger protein 484)
- STMN3 (stathmin 3)
- FGF6 (fibroblast growth factor 6)
- AGFG1 (ArfGAP with FG repeats 1)
- SCN2B (sodium voltage-gated channel beta subunit 2)
- ZNF37BP (zinc finger protein 37B, pseudogene)
- TBXA2R (thromboxane A2 receptor)
- GCGR (glucagon receptor)
- IGF2-AS (IGF2 antisense RNA)
- ZFHX2 (zinc finger homeobox 2)
- FLI1 (Fli-1 proto-oncogene, ETS transcription factor)
- ALDH6A1 (aldehyde dehydrogenase 6 family member A1)
- BIRC3 (baculoviral IAP repeat containing 3)
- PDCD2 (programmed cell death 2)
- MZF1 (myeloid zinc finger 1)
- PVR (PVR cell adhesion molecule)
- EPX (eosinophil peroxidase)
- OPLAH (5-oxoprolinase, ATP-hydrolysing)
- C11orf16 (chromosome 11 open reading frame 16)
- RPL35A (ribosomal protein L35a)
- ZNF710 (zinc finger protein 710)
- FUT7 (fucosyltransferase 7)
- POLM (DNA polymerase mu)
- HR (HR lysine demethylase and nuclear receptor corepressor)
- MORC1 (MORC family CW-type zinc finger 1)
- RGS1 (regulator of G protein signaling 1)
- EFNA5 (ephrin A5)
- LIMCH1 (LIM and calponin homology domains 1)
- KCNA3 (potassium voltage-gated channel subfamily A member 3)
- ADAM8 (ADAM metallopeptidase domain 8)
- APOE (apolipoprotein E)
- DUSP1 (dual specificity phosphatase 1)
- TBX2 (T-box transcription factor 2)
- HYAL1 (hyaluronidase 1)
- AFF3 (ALF transcription elongation factor 3)
- LEFTY2 (left-right determination factor 2)
- NRF1 (nuclear respiratory factor 1)
- BIN1 (bridging integrator 1)
- GSTA3 (glutathione S-transferase alpha 3)
- RORA (RAR related orphan receptor A)
- TRANK1 (tetratricopeptide repeat and ankyrin repeat containing 1)
- GDF10 (growth differentiation factor 10)
- CD40 (CD40 molecule)
- NR6A1 (nuclear receptor subfamily 6 group A member 1)
- ADGB (androglobin)
- LRP2 (LDL receptor related protein 2)
- RNF126P1 (ring finger protein 126 pseudogene 1)
- C1QL1 (complement C1q like 1)
- S100A8 (S100 calcium binding protein A8)
- HIF3A (hypoxia inducible factor 3 subunit alpha)
- PHYHIP (phytanoyl-CoA 2-hydroxylase interacting protein)
- STAC (SH3 and cysteine rich domain)
- TMT1A (thiol methyltransferase 1A)
- ATOSB (atos homolog B)
- TUBB7P (tubulin beta 7 pseudogene)
- STAT6 (signal transducer and activator of transcription 6)
- RGS12 (regulator of G protein signaling 12)
- C1R (complement C1r)
- TBCD (tubulin folding cofactor D)
- MECOM (MDS1 and EVI1 complex locus)
- LENEP (lens epithelial protein)
- ITGA8 (integrin subunit alpha 8)
- RGS14 (regulator of G protein signaling 14)
- LAT2 (linker for activation of T cells family member 2)
- FSCN3 (fascin actin-bundling protein 3)
- TRGV5 (T cell receptor gamma variable 5)
- TJAP1 (tight junction associated protein 1)
- MYF5 (myogenic factor 5)
- SNAP25 (synaptosome associated protein 25)
- SCNN1A (sodium channel epithelial 1 subunit alpha)
- MEG3 (maternally expressed 3)
- RAB14 (RAB14, member RAS oncogene family)
- DPP4 (dipeptidyl peptidase 4)
- SLC52A1 (solute carrier family 52 member 1)
- C7 (complement C7)
- COL13A1 (collagen type XIII alpha 1 chain)
- DSTYK (dual serine/threonine and tyrosine protein kinase)
- IGHD (immunoglobulin heavy constant delta)
- FYB1 (FYN binding protein 1)

Down-regulated or lower (100):
PRELID3A, NUDT18, FOXI1, STAG3L4, SIPA1, IL12RB1, AOC2, GPR21, PIM1, CLDN17, HS3ST3A1, CLSPN, DSE, LOC100287025, VIPR1, PACS1, SLC17A2, DNMT3A, PAQR6, CACNA1H, CEP97, ZNF350, DENND4A, CRMP1, AKR1B1,
NOL10, CDKN2D, TMEM53, LGALSL, MINDY3, ATF7IP2, PADI1, IL1RAPL2, ASPHD1, HERC6, MSMB, QSER1, LOC390998, OR12D2, KDM5C, ADCY6, NEUROD4, CYP7B1, SH3GLB2, NT5DC3, MGC12488, SLC35C1, LZTS3, FBRS, POM121,
FADS2, YY2, ZNF480, SIX1, LOC285830, FAM131A, ITGA3, ZFHX4, CASP3, SLC47A1, EFNA3, LONRF3, FRS2, RPAP2, INO80D, ZNF551, FAM76A, LINC00597, MC1R, RFXAP, PTK6, GRPR, NPIPB3, SCN1B, KPNA5,
MAPK12, TINF2, SCGB2A2, ELSPBP1, RFTN1, PCOTH, B9D2, SEMA4A, KCNK12, DES, WDR4, CCDC68, PORCN, ADTRP, CACNA2D2, MTERF4, DNM3, GSTA4, SPTBN2, VAX2, KCNN4, BAHD1, SLC3A1, SMPD2, ZC3H12A

Gene set: sulfachlorpyridazine-6046
